Organism: Homo sapiens
Source: Enrichr library LINCS L1000 Chem Pert
Set type: genes differentially expressed after treatment with a drug or compound
Resource: https://clue.io/

Up-regulated or higher (181):
A2M ABCA8 ADAMDEC1 ADH1C ADIRF AGAP1 AKR1C3 ANGPTL2 AOC1 APBA2 APOE AQP1 AQP8 ARHGAP32 ARL4C ASPN ATP2B2 BCL11A BLNK BTG2 C3AR1 CA2 CA4 CADM1 CAMK2N1
CASP1 CCL8 CCN3 CCND2 CCRL2 CD14 CD200 CD40 CD44 CD74 CDC50B CEP70 CES2 CFD CHI3L1 CHODL CHST1 CLCA1 CLDN8 CLEC10A CLEC2B COL10A1 COL15A1 COL1A2 COL3A1
CPE CRABP1 CRYBG1 CSTA CTSK CXADR CXCL10 CXCL9 CXCR4 CYP27B1 DCN DENND1B DTX4 DUSP2 DUSP4 EDN3 EGFL6 EGR1 ELMO1 ENPP2 EXPH5 F13A1 FCGBP FEZ1 FGFR2
FGL2 FOXF2 FRY GAGE3 GDF3 GJA1 GLUL GPM6B GPNMB GPRASP1 GSDMB H1-2 H2BC21 HES1 HLA-DQA1 HLA-DQB1 HMGA1 HSD11B1 HTRA1 IL13RA2 IL1R2 IL7 IRF6 ITM2A JUP
KCNJ2 KIF5C KLK10 KRT5 LAMA4 LAMP3 LMO3 LPAR6 MEF2C MEIS2 MMP9 MOCS1 MS4A12 MT1F MT1M MUC2 MXRA5 NOTCH1 NQO1 NR4A2 NT5E NXF3 OLFML1 P2RX5 PCK1
PCOLCE PDE1A PDGFRA PEG3 PERP PGAP1 PIK3CA PLTP PLVAP PRAME PRKAR2B PTGER4 PTN PTPRN2 RAB25 RCAN2 RGCC RGS16 RGS5 RNASE6 RNF128 RTN1 S100A8 SCGB2A1 SERPINA1
SERPINF1 SLC2A3 SLC5A3 SLCO3A1 SNAI2 SOX2 SPARCL1 SPDEF SPRED2 SPRY1 SSPN ST18 SULF1 TCF4 TF TFAP2A TIMP3 TMEM158 TOX TRIM2 TRIM36 TWIST1 UVRAG VSNL1 VTCN1
ZIC1 ZNF204P ZNF264 ZNF331 ZNF423 ZNF91

Down-regulated or lower (46):
ABL1, ACTN1, ALCAM, ANXA3, ANXA5, ASCC3, ATP1B1, ATP6V1G1, BST2, CD59, CDH2, CSRP1, CYP1B1, DPYSL2, ENO1, GLIPR1, GLS, GSTP1, HOXC6, IGFBP4, IL6ST, KDELR2, KRT10, LBR, MAGED1,
MBNL1, MET, NEK7, NR2F2, PLAT, PLOD2, PRDX1, PRKAR1A, PTP4A2, PYCR1, RHOA, SEPTIN2, TGFBI, TGFBR2, TGM2, TNS1, TPM1, TRAPPC3, TSPAN3, UCHL1, UGCG

Gene set: LJP006 HA1E 24H-withaferin-a-10
